Gene list: BRD-K72541103_JAK3 Inhibitor I_HCC515_6.0_h_10.0_um
Species: Homo sapiens
Database: Harmonizome dataset LINCS L1000 CMAP Signatures of Differentially Expressed Genes for Small Molecules
Set type: small molecule perturbation
Association: gene-small molecule associations by differential expression of gene following small molecule perturbation
Measurement: gene expression by L1000 assay

Increased expression (47):
ABAT ASCL1 ATP2A3 CA12 CCNG2 CELSR2 CFD CHI3L2 CLIC3 CPVL CSF2RB CXCL13 DEPP1 DSC3 DSP ENPP2 FGFR3 GADD45B GJA1 GPM6A GSE1 HILPDA IFIT1 ISG15 KRT19
LAMP3 LTBP1 MAOA MYBPC1 NEBL NLRP2 NUPR1 PBX3 PDCD4 PEG10 PNMA1 PRKAR2B PTGES PTX3 S100A7 SCN3A SDC2 SNX11 TIMM22 TSC22D3 TYMP ZBTB16

Decreased expression (72):
NET1 SCGB2A1 RGS2 ICAM1 TSPAN8 WFDC2 HBEGF STEAP1 LAMC2 PLAUR CRISP3 PRR7 NT5E IGF1 CAPN2 G3BP1 CXCL2 EGR3 PHLDA1 CKAP4 1060P11.3 CCL2 CYB5R2 NETO2 LIF
CCND1 PHLDA2 ALDH1A3 FGF13 ERAP2 INHBA TM4SF1 MCL1 G0S2 FLRT2 ITGA6 TYMS SERPINE2 MMP9 PLK2 CXCL8 BMP2 NR4A2 HP ADH1B PDE4B ARL4C PRNP ASPH THBS1
ADAMTS1 PCLAF ALB PIK3R1 CXCL1 SMURF2 DUSP6 HSPH1 RARRES1 FERMT1 EIF5A DUSP4 PCNA C3 LPAR1 ELK3 CCND2 FOSL1 ALCAM RANBP1 WIF1 LCN2
